Organism: Homo sapiens
Source: Enrichr library LINCS L1000 Chem Pert
Set type: genes differentially expressed after treatment with a drug or compound
Resource: https://clue.io/

Up-regulated or higher (185):
ACKR3, ADD3, AHNAK2, ALDH3A2, ALDH6A1, ANXA4, AOPEP, ATP1B1, ATP5MC2, BBOX1, BEX1, C14orf132, C1R, C1RL, C4BPA, CCNG2, CD99, CDH11, CDK19, CDKN1B, CEACAM6, CES1, CITED2, CKB, CLIP3,
COL11A1, COL1A1, COL21A1, CP, CPM, CRYAB, CSRP1, CYFIP2, DAPK1, DARS1, DBI, DCN, DDR2, DDX3Y, DECR1, DHCR24, DHRS1, DKK3, DNAJB2, EFNA1, EGFL6, ELOB, ENSA, EPHX1, ERBB2,
ERBB3, ETS2, F13A1, FADS1, FBLN1, FEZ1, FGFR3, FGG, FOXO4, GABARAP, GPM6B, GSN, GSTA4, GSTP1, H1-2, H2AC6, H2BC12L, H2BC5, HCFC1R1, HLA-E, HMGN3, HNMT, HOOK2, ID4, IDH1,
IFITM1, IGFBP5, IL6ST, IRF9, ITM2C, KAZN, KRT19, LIMK2, LMBRD1, LMOD1, LOC100272216, LPCAT1, MAF, MAGED1, MAGED2, MAP1A, MAPT, MATN2, MEF2C, MEIS1, MINDY1, MN1, MSRB2, MTMR11, MTSS1,
MVP, MYLK, NCAM1, NDRG2, NHERF1, NIPSNAP1, NSG1, NUPR1, OLFML2A, OLFML3, ORAI3, OSR2, PAPSS1, PBXIP1, PCCB, PDGFC, PGGHG, PIR, PLEKHA5, PLEKHB1, PLXNB2, POLD4, PPP1R3C, PRAF2, PRSS23,
PTN, PYGL, QPRT, RABAC1, RARRES2, RETREG1, RPS4Y1, S100A4, SALL2, SCGB1A1, SCNN1A, SCRG1, SELENBP1, SELENOP, SERPINA3, SERPINA5, SFN, SFTPA2, SFTPB, SFTPC, SFTPD, SHC1, SLC24A3, SLC67A1, SLC6A8,
SNX2, SOX2, SPATA20, SSPN, ST6GALNAC2, STON1, SULT1A1, SULT1A2, SYT11, SYT17, TCEAL4, TCTA, THBS2, TMEM135, TMEM255A, TMEM35A, TMEM45A, TMT1A, TRIM2, TRIM22, TSPAN7, TUBA1A, UBA7, VAT1, VPS28,
WBP1L, WDR13, WDR45, WFDC1, WFDC2, WIPI1, WNT5A, YPEL5, ZNF264, ZSCAN18

Down-regulated or lower (147):
- ACSL1 (acyl-CoA synthetase long chain family member 1)
- ACTN1 (actinin alpha 1)
- AK4 (adenylate kinase 4)
- ALDH1A3 (aldehyde dehydrogenase 1 family member A3)
- ANXA3 (annexin A3)
- BAG3 (BAG cochaperone 3)
- BIRC2 (baculoviral IAP repeat containing 2)
- BZW1 (basic leucine zipper and W2 domains 1)
- C1orf115 (chromosome 1 open reading frame 115)
- C6orf62 (chromosome 6 open reading frame 62)
- CA2 (carbonic anhydrase 2)
- CCDC86 (coiled-coil domain containing 86)
- CCNA2 (cyclin A2)
- CCND1 (cyclin D1)
- CD36 (CD36 molecule (CD36 blood group))
- CDC25A (cell division cycle 25A)
- CDCA4 (cell division cycle associated 4)
- CEMIP2 (cell migration inducing hyaluronidase 2)
- CHORDC1 (cysteine and histidine rich domain containing 1)
- COL4A1 (collagen type IV alpha 1 chain)
- COL4A2 (collagen type IV alpha 2 chain)
- COL6A1 (collagen type VI alpha 1 chain)
- CST7 (cystatin F)
- CXCL1 (C-X-C motif chemokine ligand 1)
- CXCL8 (C-X-C motif chemokine ligand 8)
- CYP1B1 (cytochrome P450 family 1 subfamily B member 1)
- CYTL1 (cytokine like 1)
- DEK (DEK proto-oncogene)
- DKC1 (dyskerin pseudouridine synthase 1)
- DKK1 (dickkopf Wnt signaling pathway inhibitor 1)
- DNAJC2 (DnaJ heat shock protein family (Hsp40) member C2)
- DNAJC9 (DnaJ heat shock protein family (Hsp40) member C9)
- DPH2 (diphthamide biosynthesis 2)
- DSCC1 (DNA replication and sister chromatid cohesion 1)
- DSP (desmoplakin)
- DTL (denticleless E3 ubiquitin protein ligase adapter)
- DUSP2 (dual specificity phosphatase 2)
- DUSP4 (dual specificity phosphatase 4)
- DUSP5 (dual specificity phosphatase 5)
- DUSP6 (dual specificity phosphatase 6)
- ECT2 (epithelial cell transforming 2)
- EFHD2 (EF-hand domain family member D2)
- EIF1AX (eukaryotic translation initiation factor 1A X-linked)
- EIF4EBP1 (eukaryotic translation initiation factor 4E binding protein 1)
- EIF5A (eukaryotic translation initiation factor 5A)
- ELK3 (ETS transcription factor ELK3)
- EPHA3 (EPH receptor A3)
- EZH2 (enhancer of zeste 2 polycomb repressive complex 2 subunit)
- FABP4 (fatty acid binding protein 4)
- FABP5 (fatty acid binding protein 5)
- FCN1 (ficolin 1)
- FEN1 (flap structure-specific endonuclease 1)
- FKBP11 (FKBP prolyl isomerase 11)
- FN1 (fibronectin 1)
- FOSL1 (FOS like 1, AP-1 transcription factor subunit)
- G0S2 (G0/G1 switch 2)
- GAL (galanin and GMAP prepropeptide)
- GCH1 (GTP cyclohydrolase 1)
- GINS2 (GINS complex subunit 2)
- GLS (glutaminase)
- GRWD1 (glutamate rich WD repeat containing 1)
- GTPBP4 (GTP binding protein 4)
- HBEGF (heparin binding EGF like growth factor)
- HMGA1 (high mobility group AT-hook 1)
- HMGA2 (high mobility group AT-hook 2)
- HPRT1 (hypoxanthine phosphoribosyltransferase 1)
- HSPA8 (heat shock protein family A (Hsp70) member 8)
- HSPH1 (heat shock protein family H (Hsp110) member 1)
- IER3 (immediate early response 3)
- IFRD2 (interferon related developmental regulator 2)
- ITGA6 (integrin subunit alpha 6)
- ITGB5 (integrin subunit beta 5)
- ITPR3 (inositol 1,4,5-trisphosphate receptor type 3)
- LPL (lipoprotein lipase)
- MAD2L1 (mitotic arrest deficient 2 like 1)
- MAFF (MAF bZIP transcription factor F)
- MCM10 (minichromosome maintenance 10 replication initiation factor)
- MCM4 (minichromosome maintenance complex component 4)
- MCUB (mitochondrial calcium uniporter dominant negative subunit beta)
- MELK (maternal embryonic leucine zipper kinase)
- MICAL2 (microtubule associated monooxygenase, calponin and LIM domain containing 2)
- MLF1 (myeloid leukemia factor 1)
- MMP9 (matrix metallopeptidase 9)
- MOK (MOK protein kinase)
- MTHFD2 (methylenetetrahydrofolate dehydrogenase (NADP+ dependent) 2, methenyltetrahydrofolate cyclohydrolase)
- MYBPC1 (myosin binding protein C1)
- MYO1B (myosin IB)
- NETO2 (neuropilin and tolloid like 2)
- NFIB (nuclear factor I B)
- NOL11 (nucleolar protein 11)
- NOLC1 (nucleolar and coiled-body phosphoprotein 1)
- NOP16 (NOP16 nucleolar protein)
- NPM1 (nucleophosmin 1)
- NT5E (5'-nucleotidase ecto)
- NTS (neurotensin)
- PAICS (phosphoribosylaminoimidazole carboxylase and phosphoribosylaminoimidazolesuccinocarboxamide synthase)
- PARP2 (poly(ADP-ribose) polymerase 2)
- PBK (PDZ binding kinase)
- PHLDA1 (pleckstrin homology like domain family A member 1)
- PHLDA2 (pleckstrin homology like domain family A member 2)
- PLAUR (plasminogen activator, urokinase receptor)
- PLK1 (polo like kinase 1)
- PNP (purine nucleoside phosphorylase)
- POLE2 (DNA polymerase epsilon 2, accessory subunit)
- POLR1G (RNA polymerase I subunit G)
- PPARG (peroxisome proliferator activated receptor gamma)
- PPIF (peptidylprolyl isomerase F)
- PRPF4 (pre-mRNA splicing tri-snRNP complex factor PRPF4)
- RAN (RAN, member RAS oncogene family)
- RFC3 (replication factor C subunit 3)
- RNF6 (ring finger protein 6)
- RRM2 (ribonucleotide reductase regulatory subunit M2)
- SACS (sacsin molecular chaperone)
- SLC20A1 (solute carrier family 20 member 1)
- SLC39A8 (solute carrier family 39 member 8)
- SLCO4A1 (solute carrier organic anion transporter family member 4A1)
- SMURF2 (SMAD specific E3 ubiquitin protein ligase 2)
- SPARCL1 (SPARC like 1)
- SPRY1 (sprouty RTK signaling antagonist 1)
- SPRY2 (sprouty RTK signaling antagonist 2)
- SPRY4 (sprouty RTK signaling antagonist 4)
- SRM (spermidine synthase)
- STK17A (serine/threonine kinase 17a)
- STX1A (syntaxin 1A)
- SYNCRIP (synaptotagmin binding cytoplasmic RNA interacting protein)
- TACC1 (transforming acidic coiled-coil containing protein 1)
- TCL1A (TCL1 family AKT coactivator A)
- TCTN1 (tectonic family member 1)
- TFF1 (trefoil factor 1)
- TFRC (transferrin receptor)
- TGFBR2 (transforming growth factor beta receptor 2)
- THBS1 (thrombospondin 1)
- TLR4 (toll like receptor 4)
- TM4SF1 (transmembrane 4 L six family member 1)
- TMEM204 (transmembrane protein 204)
- TMEM70 (transmembrane protein 70)
- TMPO (thymopoietin)
- TRIP13 (thyroid hormone receptor interactor 13)
- TUBB6 (tubulin beta 6 class V)
- TUBG1 (tubulin gamma 1)
- TYRP1 (tyrosinase related protein 1)
- UBA2 (ubiquitin like modifier activating enzyme 2)
- UBE2C (ubiquitin conjugating enzyme E2 C)
- USP1 (ubiquitin specific peptidase 1)
- WSB2 (WD repeat and SOCS box containing 2)
- YRDC (yrdC N6-threonylcarbamoyltransferase domain containing)
- ZEB1 (zinc finger E-box binding homeobox 1)

Gene set: LJP007 A375 24H-AZ-628-0.12
